Genes Up-Regulated In Htt103Q Changed Genes In Yeast GSE18644
Homo sapiens, Enrichr library HDSigDB Human 2021

Study: GSE18644
Set type: gene signatures collected for Huntington's disease research
Resource: https://www.hdinhd.org/

Genes (29):
- YPEL3 (yippee like 3)
- DNAJA4 (DnaJ heat shock protein family (Hsp40) member A4)
- PFKFB1 (6-phosphofructo-2-kinase/fructose-2,6-biphosphatase 1)
- HSPA2 (heat shock protein family A (Hsp70) member 2)
- HSPH1 (heat shock protein family H (Hsp110) member 1)
- YPEL5 (yippee like 5)
- EDF1 (endothelial differentiation related factor 1)
- HSPA8 (heat shock protein family A (Hsp70) member 8)
- DNAJA1 (DnaJ heat shock protein family (Hsp40) member A1)
- GMIP (GEM interacting protein)
- TALDO1 (transaldolase 1)
- HIKESHI (heat shock protein nuclear import factor hikeshi)
- PGLS (6-phosphogluconolactonase)
- TKFC (triokinase and FMN cyclase)
- MAPK7 (mitogen-activated protein kinase 7)
- SLC39A13 (solute carrier family 39 member 13)
- PFKFB3 (6-phosphofructo-2-kinase/fructose-2,6-biphosphatase 3)
- IDH1 (isocitrate dehydrogenase (NADP(+)) 1)
- HSPA1A (heat shock protein family A (Hsp70) member 1A)
- SRXN1 (sulfiredoxin 1)
- PFKFB2 (6-phosphofructo-2-kinase/fructose-2,6-biphosphatase 2)
- HSPA1L (heat shock protein family A (Hsp70) member 1 like)
- HSPA4 (heat shock protein family A (Hsp70) member 4)
- HSPA4L (heat shock protein family A (Hsp70) member 4 like)
- HSPA1B (heat shock protein family A (Hsp70) member 1B)
- PFKFB4 (6-phosphofructo-2-kinase/fructose-2,6-biphosphatase 4)
- IDH2 (isocitrate dehydrogenase (NADP(+)) 2)
- SGK2 (serum/glucocorticoid regulated kinase 2)
- SLC39A7 (solute carrier family 39 member 7)
